Organism: Mus musculus
Source: Enrichr library RNAseq Automatic GEO Signatures Mouse
Set type: genes differentially expressed between conditions of a GEO RNA-seq study

Up-regulated or higher (250):
Nfkbiz, Cd14, Arid3b, Relt, Tmem181b-ps, Mcf2l, Thbs2, Ckb, Suox, Abca1, Zcchc7, Cndp2, Pla2r1, Fam169b, Apold1, Cdc42bpg, Ppox, Grina, Heg1, Ggnbp1, Rab44, Klf15, Ccnl2, Calca, Slc23a2,
Gpcpd1, Ppp1r3d, Slc2a9, Styx, Slc39a4, Gria4, Khdc4, Btg2, Tbc1d30, Acvr1b, Tmem243, Kcne4, Ppt2, Card9, Hddc3, Cln3, Tdo2, Tbkbp1, Nedd4l, Capn15, Xbp1, Nxpe4, Gm28437, BC035947, Snapc4,
Dnajc16, Cyb561d1, Gpr176, Rsph9, Tmem252, Trim24, Steap4, Ifitm1, Epas1, Emilin2, Reep2, Tmem26, Slc26a10, Dpep2, Cxcr3, Ccl2, Ankrd16, Plpp7, Med12l, Ptpre, Arhgap39, Thbs1, Ccnt2, Angptl7, AC182748.3,
Sema6b, Egfl8, Clk1, Clec4e, Hhipl1, Gm8113, Galnt2, Gramd1b, B3gnt5, Gsg1l, Tarm1, Cyyr1, Il10, Ptger2, Ttc14, Csf2rb2, Grik5, Per2, Il1rapl1, Brinp3, Snx32, Lilrb4b, Dusp16, Sucnr1, Cry1,
Larp6, Gm10163, Mmp8, Trim39, Adcy4, Rnf169, Hapln1, Rps12, Gm44715, Chil3, Aff1, Acer2, Orai1, Cfap69, Neu1, Pou6f1, Atp1a3, Phf21b, Speer4c2, Pdcd1lg2, Tdrd5, Casp4, Tmbim4, Sema3g, Stxbp3,
Rasl12, Trem3, Mchr1, Dmxl2, Pld3, Clk4, Ehd4, Fam151b, Pbxip1, Nol4l, Sirt7, Clec4d, B4galnt1, Tmem38b, Nckipsd, Rps13-ps1, Ostm1, Gpnmb, Gm4149, Rhbdf2, Alas1, Gm44245, Ccm2l, Etv3, S1pr1,
Metap1d, Mlxip, Laptm5, Plekho1, Tnfsf14, Mettl25b, Gask1b, Tgfb1, Gm14654, Abcc5, Hip1, Arg2, Cyp46a1, Cyp4f16, Fcrlb, Rnf19b, Gcnt2, Ints6l, Sox17, Scn4b, Ugt1a7c, Trav4-4-dv10, Psen2, 4930590J08Rik, Tecpr1,
Cytip, 9330151L19Rik, Gch1, Dram1, Osbpl7, Ssh2, Cpne7, Il1r2, Manba, Rnf123, Gm28035, Ifitm6, Fzd1, Parp8, Ccnd2, Mtor, Taf9b, Mmp19, Jam2, Pitpnc1, Acsf2, Lifr, Gdap2, Vps11, Pdk4,
Acsl4, Leng8, Tet2, Pira1, Ly75, Trem1, Ap5z1, Zfp422, Pitpnm2, Kcna3, Pakap, Cfap91, Bscl2, Akap8l, Ampd3, Zhx3, Or2y7, Mdfic, Slc12a9, Soat2, Nabp1, Cfap100, H1f2, Gm37102, Il17ra,
Rsrp1, Col12a1, Hdc, Gm12338, Il4ra, Gsg1, Ccdc121, Galc, Ccl7, Anpep, Tlr5, Slc38a12, Gda, Runx3, 0610009L18Rik, Retnlg, Ccnl1, Stk17b, Lrch4, Kif5a, Enpp6, Fam117a, Nnmt, Fam222a, Washc2

Down-regulated or lower (250):
1110059E24Rik, 2310033P09Rik, 2900026A02Rik, Acat1, Add2, Ak3, Aldh18a1, Amotl1, Anp32a, Anp32b, Apln, Arl3, Arpin, Atp5f1c, Aurkb, Bard1, Bbip1, Bcl7c, Bex3, Birc5, Bmp5, Bmpr1a, C2cd4c, CAAA01147332.1, Cacna1i,
Casp3, Cbx1, Cbx3, Ccdc34, Ccdc71, Ccdc85b, Ccdc88a, Ccna2, Ccnb1, Ccnb2, Ccnf, Cdc25b, Cdc25c, Cdca3, Cdca5, Cdca8, Cdk16, Cenpf, Cenph, Cenpq, Cep164, Cep55, Cetn3, Cfdp1, Chaf1b,
Cip2a, Cks2, Commd1, Cox20, Ctdspl, Cyp2c55, Ddah2, Dennd10, Dhfr, Diaph3, Dlgap5, Dpysl2, Dstn, Dtl, Duxbl1, E2f7, Eif1ax, Eif5b, Erhrt-ps, Ermp1, Esco2, Fkbp3, Fundc2, G3bp1, Galnt17,
Gjb3, GM10172, Gm10401, Gm12895, Gm12896, Gm15387, Gm15515, GM15662, GM20388, Gmnn, Gnaq, Gpr149, Grip2, Gsdme, Gstz1, H1f4, H4c2, Haus1, Hemk2, Hirip3, HIST1H2AP, Hmgb1, Hmgb3, Hmgn1, Hmmr,
Hnrnpa1, Hnrnpc, Hoxa5, Hoxa7, Hoxc8, Ide, Ift25, Impdh2, Incenp, Ipo5, Kat5, Kcnh5, Kctd15, Kif11, Kif14, Kif18a, Kif18b, Kif20b, Kif22, Kif23, Kif2c, Kifc1, Kiz, Knstrn, Lars2,
Lig1, Lrig3, Map1b, Mastl, Mc1r, Mc3r, Mcm5, Mcm6, Metrn, Mfhas1, Minpp1, Mki67, Mrpl11, Mrpl21, Mrpl49, mt-Co2, Ncam1, Ndc80, Nfia, Nono, Npm3, Nucks1, Nudt21, Nuf2, Nusap1,
Oxct1, Paip2, Pals2, Pbdc1, Pclaf, Pimreg, Plcb3, Plekha5, Pofut4, Poglut1, Pold1, Pole3, Polr1f, Polr2m, Ppil1, Ppp2r3a, Prc1, Prpf19, Prr11, Prxl2c, Psip1, Ptchd1, Ptma, Ptn, Qser1,
Rasl11b, Rbm15b, Rbm25, Rfc4, Rfc5, RP23-402O17.1, Rp9, Rpa3, Rpl10a-ps1, Rpl13-ps6, Rpl15, Rpl17-ps8, Rpl39, Rpp30, Rps12-ps3, Rps2-ps10, Rps27rt, Rras2, Rtl1, Rwdd1, Sack1d, Serpinh1, Sf3b2, Sfr1, Sgo2a,
Sh3gl3, Shox2, Ska3, Smc1a, Smc2, Smc3, Smo, Snrnp27, Snrpe, Sobp, Spc24, Sptssa, Srek1ip1, St6gal1, Stmn1, Sugt1, Tacc3, Tenm4, Tent5b, Tgfb3, Tiam2, Ticrr, Tkfc, Tln2, Tmem121,
Tmtc4, Tnrc6b, Trim2, Trim37, Ttll5, Tuba1a, Tubb4b, Tubb5, Tubgcp2, Tuft1, Txnl4a, U2af1, Ube2c, Ube2r2, Uhrf1, Usp1, Vash2, Wasf1, Wnt5a, Zbtb12, Zfhx3, Zfp395, Zfp647, Zfp91, Zrsr2

Gene list: Melanomas Pre Mapki Treatment GSE75313 1
Study: GSE75313
